Set: Genes Down-Regulated In Influence Of REST Knock Down On Expression In HdhQ7 Control Mice GSE42107
Species: Mus musculus
Database: Enrichr library HDSigDB Mouse 2021
Study: GSE42107
Set type: gene signatures collected for Huntington's disease research
Resource: https://www.hdinhd.org/

Genes (85):
- Gchfr (GTP cyclohydrolase I feedback regulator)
- Coa3 (cytochrome C oxidase assembly factor 3)
- Ldlrap1 (low density lipoprotein receptor adaptor protein 1)
- Slc2a8 (solute carrier family 2, (facilitated glucose transporter), member 8)
- Bckdk (branched chain ketoacid dehydrogenase kinase)
- Rpia (ribose 5-phosphate isomerase A)
- Mageb4 (MAGE family member B4)
- Plcb4 (phospholipase C, beta 4)
- Foxp3 (forkhead box P3)
- Brap (BRCA1 associated protein)
- Tsnaxip1 (translin-associated factor X (Tsnax) interacting protein 1)
- Pm20d1 (peptidase M20 domain containing 1)
- Csnk1d (casein kinase 1, delta)
- Ccn4 (cellular communication network factor 4)
- Bloc1s1 (biogenesis of lysosomal organelles complex-1, subunit 1)
- Plin3 (perilipin 3)
- Edn3 (endothelin 3)
- Ppp2r5e (protein phosphatase 2, regulatory subunit B', epsilon)
- Mylk2 (myosin, light polypeptide kinase 2, skeletal muscle)
- Abca6 (ATP-binding cassette, sub-family A member 6)
- Tsn (translin)
- Sbno1 (strawberry notch 1)
- Cyfip2 (cytoplasmic FMR1 interacting protein 2)
- Cdc42se1 (CDC42 small effector 1)
- Tmtc1 (transmembrane and tetratricopeptide repeat containing 1)
- Eif4g2 (eukaryotic translation initiation factor 4, gamma 2)
- Helz (helicase with zinc finger domain)
- Pdcl2 (phosducin-like 2)
- Tcf21 (transcription factor 21)
- Zbtb33 (zinc finger and BTB domain containing 33)
- Cylc1 (cylicin, basic protein of sperm head cytoskeleton 1)
- Ybx3 (Y box protein 3)
- Abcd3 (ATP-binding cassette, sub-family D member 3)
- Ero1b (endoplasmic reticulum oxidoreductase 1 beta)
- Cux1 (cut-like homeobox 1)
- Pitpnc1 (phosphatidylinositol transfer protein, cytoplasmic 1)
- Bmerb1 (bMERB domain containing 1)
- Slc52a3 (solute carrier protein family 52, member 3)
- Vma21 (VMA21 vacuolar H+-ATPase homolog (S. cerevisiae))
- Morf4l2 (mortality factor 4 like 2)
- Sp110 (Sp110 nuclear body protein)
- Becn2 (beclin 2)
- Golga7 (golgin A7)
- Slamf7 (SLAM family member 7)
- Smoc1 (SPARC related modular calcium binding 1)
- Tnrc6b (trinucleotide repeat containing 6b)
- Fbxl6 (F-box and leucine-rich repeat protein 6)
- Nfasc (neurofascin)
- Papss1 (3'-phosphoadenosine 5'-phosphosulfate synthase 1)
- Pcyox1l (prenylcysteine oxidase 1 like)
- Nrros (negative regulator of reactive oxygen species)
- Kash5 (KASH domain containing 5)
- Agxt (alanine-glyoxylate aminotransferase)
- Rcn1 (reticulocalbin 1)
- Lrch2 (leucine-rich repeats and calponin homology (CH) domain containing 2)
- Seh1l (SEH1-like (S. cerevisiae)
- Tmem9b (TMEM9 domain family, member B)
- Jade3 (jade family PHD finger 3)
- Txnrd2 (thioredoxin reductase 2)
- Scp2 (sterol carrier protein 2, liver)
- Calb2 (calbindin 2)
- Heph (hephaestin)
- Lmbrd1 (LMBR1 domain containing 1)
- Ptpdc1 (protein tyrosine phosphatase domain containing 1)
- Pknox2 (Pbx/knotted 1 homeobox 2)
- Adap1 (ArfGAP with dual PH domains 1)
- Rarb (retinoic acid receptor, beta)
- Plec (plectin)
- Mrpl35 (mitochondrial ribosomal protein L35)
- Nsmce4a (NSE4 homolog A, SMC5-SMC6 complex component)
- Galnt12 (polypeptide N-acetylgalactosaminyltransferase 12)
- Spink5 (serine peptidase inhibitor, Kazal type 5)
- Rad1 (RAD1 checkpoint DNA exonuclease)
- Insl3 (insulin-like 3)
- Meltf (melanotransferrin)
- Mcidas (multiciliate differentiation and DNA synthesis associated cell cycle protein)
- Dio1 (deiodinase, iodothyronine, type I)
- Hgs (HGF-regulated tyrosine kinase substrate)
- Mrpl22 (mitochondrial ribosomal protein L22)
- Epn2 (epsin 2)
- Per2 (period circadian clock 2)
- Mcoln1 (mucolipin 1)
- Izumo4 (IZUMO family member 4)
- Cdkl2 (cyclin dependent kinase like 2)
- Gcc2 (GRIP and coiled-coil domain containing 2)
